# CPC006 U937 6H-hdac6 inhibitor isox-10.0

Organism: Homo sapiens
Source: Enrichr library LINCS L1000 Chem Pert
Set type: genes differentially expressed after treatment with a drug or compound
Resource: https://clue.io/

Up-regulated or higher (169):
BABAM2, SLC75A1, CA12, CCDC144A, BLNK, ERBB3, PRPF4, BACE2, C6orf120, BCL7C, CTSS, ADSL, MACROH2A1, CDO1, CMA1, DICER1, EVA1B, MTF2, ADCK2, MLLT11, ARHGAP19, FTSJ1, CCT6A, LINC00472, PCK2,
AFP, CREG1, COPS7B, APOE, ABR, ESRRA, NR0B2, CAPRIN1, AURKA, CHRNG, FOXC2, GOLGA1, CYP2U1, EDNRA, CD44, CA14, CCNA1, DUSP22, C1QB, FUT1, HSPH1, DDX19A, ZNF862, VWA7, MOCS2,
BAX, DPM2, CEP85, TRIM13, NAXD, ARHGAP22, CTBP2, DECR2, CACNA1D, BIRC2, EN1, ANKRA2, NSG2, FERMT2, ZNRF4, FRS2, SKIC8, H2AX, RIPOR1, ZNF839, HSPA4, EIF4EBP2, CAT, CEP131, ARHGAP28,
ALDH6A1, TLN1, ZPBP, FYN, FBXL12, DRD1, APOF, ARHGAP35, FMO5, ISOC1, MELK, ZP2, GSTA4, BHMT2, IMPDH1, CARMIL1, FOSL2, EPB41L1, ABCD1, GYPA, CXCL10, MIF, RAB3GAP2, ARL4C, CCKBR,
ADCYAP1, HMOX2, BTF3, PLS1, MAP3K4, CCDC22, CD8B, GRTP1, COL1A1, FBXO24, CPNE6, FAM90A1, DR1, CRISP1, ZNF93, C10orf95, ADH5, GTF2H3, AKAP9, EXOC7, DTL, PTK2B, HESX1, PPIG, NR0B1,
AK2, ABCA5, ZNHIT1, CIB2, BRD4, DENR, KRIT1, CCNA2, ACTL7A, CNTNAP2, IGHM, CCND2, GADD45A, CASKIN2, TAF7L, ANAPC5, PXMP2, POLR1HASP, ZNF91, AHCYL2, DNAH3, ZNF821, NUDCD3, CDC40, DAPK1,
AKR1C2, BLOC1S1, DKK3, ATP2B1, RETREG2, VCAM1, HS2ST1, COPS8, CFH, CTNNA1, CCDC86, ALDH7A1, NEUROG3, DMAC2, DSG2, BBIP1, GPC1, ZRSR2, ZNF84

Down-regulated or lower (90):
GLI2 MNAT1 CEP57 CTNND1 EYA2 RNMT SMNDC1 GNG13 DMAC2L ZNF148 CAMSAP1 LRRC15 FHL2 PTPRK GBX1 FGA CABIN1 CDT1 RFX5 HUS1 RGS10 SCRN1 TUBB6 GPR137 ACTR2
AGER OXA1L COX7C IGF2R CPT1A ARL6IP4 H3C8 KLHL22 DDR2 METRN MLNR DNAJC4 ATP2A3 CD40 ADRB3 EFCAB14 CDC14B CSPG5 NET1 DFFB RBMS1 FKBP4 CCHCR1 ALMS1 CHML
RECK LPGAT1 JMJD6 KRT12 DHX34 XBP1 NUS1P3 IFNA14 NQO2 DOCK6 DDX3X ADAMTS8 DPP6 FBN1 TRMT5 CAMK2B BHLHE41 PCM1 ASGR1 DCTN3 GABRR2 DUSP4 DAXX CBS MBNL1
ARID4B ABCF2 YRDC BEND5 OR2W1 ALX3 CDK6 FAM50A MAPKAPK2 NRIP3 CCNC DPYSL4 CSNK2A1 MYO1F GGCX
